Organism: Homo sapiens
Source: Harmonizome dataset Carcinogenome Chemical Perturbation Carcinogenicity Signatures
Set type: small molecule perturbation
Association: gene-small molecule perturbation associations by differential expression of gene following small molecule perturbation
Measurement: gene expression by L1000 assay

Increased expression (22):
- ABCC5 (ATP binding cassette subfamily C member 5)
- TIAM1 (TIAM Rac1 associated GEF 1)
- BZW2 (basic leucine zipper and W2 domains 2)
- PLCB3 (phospholipase C beta 3)
- HERC6 (HECT and RLD domain containing E3 ubiquitin protein ligase family member 6)
- RPL39L (ribosomal protein L39 like)
- UBQLN2 (ubiquilin 2)
- SMARCD2 (SWI/SNF related BAF chromatin remodeling complex subunit D2)
- RRS1 (regulator of ribosome synthesis 1)
- HLA-DMA (major histocompatibility complex, class II, DM alpha)
- CHN1 (chimerin 1)
- GATA2 (GATA binding protein 2)
- PTK2 (protein tyrosine kinase 2)
- C2CD2 (C2 calcium dependent domain containing 2)
- KDM5A (lysine demethylase 5A)
- DHDDS (dehydrodolichyl diphosphate synthase subunit)
- IKBKE (inhibitor of nuclear factor kappa B kinase subunit epsilon)
- GPER1 (G protein-coupled estrogen receptor 1)
- CHEK2 (checkpoint kinase 2)
- GSTZ1 (glutathione S-transferase zeta 1)
- TIMM22 (translocase of inner mitochondrial membrane 22)
- RAB3IL1 (RAB3A interacting protein like 1)

Decreased expression (24):
- CCNB1 (cyclin B1)
- NGRN (neugrin, neurite outgrowth associated)
- HMGCS1 (3-hydroxy-3-methylglutaryl-CoA synthase 1)
- GNAS (GNAS complex locus)
- KDM3A (lysine demethylase 3A)
- PKIG (cAMP-dependent protein kinase inhibitor gamma)
- FIS1 (fission, mitochondrial 1)
- PCNA (proliferating cell nuclear antigen)
- IARS2 (isoleucyl-tRNA synthetase 2, mitochondrial)
- MAP4K4 (mitogen-activated protein kinase kinase kinase kinase 4)
- MRPS2 (mitochondrial ribosomal protein S2)
- MAPK13 (mitogen-activated protein kinase 13)
- SLC35F2 (solute carrier family 35 member F2)
- PGAM4 (phosphoglycerate mutase family member 4)
- ST6GALNAC2 (ST6 N-acetylgalactosaminide alpha-2,6-sialyltransferase 2)
- DERA (deoxyribose-phosphate aldolase)
- LDHD (lactate dehydrogenase D)
- PNOC (prepronociceptin)
- HYOU1 (hypoxia up-regulated 1)
- H4C7 (H4 clustered histone 7)
- TXNDC9 (thioredoxin domain containing 9)
- ZNG1A (Zn regulated GTPase metalloprotein activator 1A)
- FOXD3 (forkhead box D3)
- USP27X (ubiquitin specific peptidase 27 X-linked)

Gene set: CRCGN009_HEPG2_24H:H14
triphenylphosphine oxide 10.06 um perturbation at 24 h in HEPG2 (Carcinogenome)
